# Penfluridol_CHP-212

Organism: Homo sapiens
Source: Harmonizome dataset Tahoe Therapeutics Tahoe 100M Perturbation Atlas
Set type: drug perturbation
Association: gene-drug perturbation associations by differential expression of gene following drug perturbation
Measurement: gene expression by RNA-seq

Penfluridol perturbation in CHP-212 cell line (Tahoe Therapeutics)

Increased expression (100):
- FAM13A (family with sequence similarity 13 member A)
- HELZ (helicase with zinc finger)
- UBR5 (ubiquitin protein ligase E3 component n-recognin 5)
- WAC (WW domain containing adaptor with coiled-coil)
- NALF1 (NALCN channel auxiliary factor 1)
- FNDC3B (fibronectin type III domain containing 3B)
- RBPJ (recombination signal binding protein for immunoglobulin kappa J region)
- ACSL3 (acyl-CoA synthetase long chain family member 3)
- KDM3A (lysine demethylase 3A)
- SLC8A1 (solute carrier family 8 member A1)
- NDRG1 (N-myc downstream regulated 1)
- CDC73 (cell division cycle 73)
- SSBP2 (single stranded DNA binding protein 2)
- PDE4D (phosphodiesterase 4D)
- EEF1A1 (eukaryotic translation elongation factor 1 alpha 1)
- ECT2 (epithelial cell transforming 2)
- FHIP1A (FHF complex subunit HOOK interacting protein 1A)
- NUP58 (nucleoporin 58)
- DHX9 (DExH-box helicase 9)
- KPNA2 (karyopherin subunit alpha 2)
- KMT2C (lysine methyltransferase 2C)
- RNF145 (ring finger protein 145)
- SCN9A (sodium voltage-gated channel alpha subunit 9)
- MSI2 (musashi RNA binding protein 2)
- NAMPT (nicotinamide phosphoribosyltransferase)
- PGK1 (phosphoglycerate kinase 1)
- USP3 (ubiquitin specific peptidase 3)
- QKI (QKI, KH domain containing RNA binding)
- ZNF148 (zinc finger protein 148)
- MSMO1 (methylsterol monooxygenase 1)
- PPP1R15B (protein phosphatase 1 regulatory subunit 15B)
- RPS6KC1 (ribosomal protein S6 kinase C1)
- TOP2B (DNA topoisomerase II beta)
- TOP2A (DNA topoisomerase II alpha)
- STARD4 (StAR related lipid transfer domain containing 4)
- UBE2E2 (ubiquitin conjugating enzyme E2 E2)
- GPRC5A (G protein-coupled receptor class C group 5 member A)
- INSIG2 (insulin induced gene 2)
- MAP4K5 (mitogen-activated protein kinase kinase kinase kinase 5)
- GPBP1 (GC-rich promoter binding protein 1)
- RASSF8 (Ras association domain family member 8)
- PPP2R2A (protein phosphatase 2 regulatory subunit Balpha)
- PDK3 (pyruvate dehydrogenase kinase 3)
- XPO1 (exportin 1)
- CKAP5 (cytoskeleton associated protein 5)
- SRPK2 (SRSF protein kinase 2)
- RYBP (RING1 and YY1 binding protein)
- MEF2A (myocyte enhancer factor 2A)
- HIVEP2 (HIVEP zinc finger 2)
- YAP1 (Yes1 associated transcriptional regulator)
- TNIP1 (TNFAIP3 interacting protein 1)
- ATXN1 (ataxin 1)
- SERTAD2 (SERTA domain containing 2)
- CD46 (CD46 molecule)
- DLG1 (discs large MAGUK scaffold protein 1)
- HMGCR (3-hydroxy-3-methylglutaryl-CoA reductase)
- CCNL1 (cyclin L1)
- BRD4 (bromodomain containing 4)
- MKLN1 (muskelin 1)
- RAD23B (RAD23 nucleotide excision repair protein B)
- ADAM17 (ADAM metallopeptidase domain 17)
- PPP6R3 (protein phosphatase 6 regulatory subunit 3)
- HNRNPM (heterogeneous nuclear ribonucleoprotein M)
- BIRC6 (baculoviral IAP repeat containing 6)
- ARID2 (AT-rich interaction domain 2)
- ADAM9 (ADAM metallopeptidase domain 9)
- AFF4 (ALF transcription elongation factor 4)
- CDH13 (cadherin 13)
- UBA6 (ubiquitin like modifier activating enzyme 6)
- SMG7 (SMG7 nonsense mediated mRNA decay factor)
- KCNMA1 (potassium calcium-activated channel subfamily M alpha 1)
- TNPO1 (transportin 1)
- ELF2 (E74 like ETS transcription factor 2)
- SEC23A (SEC23 homolog A, COPII component)
- OSBPL8 (oxysterol binding protein like 8)
- SIK3 (SIK family kinase 3)
- DIAPH1 (diaphanous related formin 1)
- CTDSPL2 (CTD small phosphatase like 2)
- RBMS1 (RNA binding motif single stranded interacting protein 1)
- MARCHF6 (membrane associated ring-CH-type finger 6)
- TLK2 (tousled like kinase 2)
- KMT2E (lysine methyltransferase 2E (inactive))
- ERO1A (endoplasmic reticulum oxidoreductase 1 alpha)
- AKAP13 (A-kinase anchoring protein 13)
- KIAA1958 (KIAA1958)
- MYO1B (myosin IB)
- RBM39 (RNA binding motif protein 39)
- TANC2 (tetratricopeptide repeat, ankyrin repeat and coiled-coil containing 2)
- CEP152 (centrosomal protein 152)
- USP9X (ubiquitin specific peptidase 9 X-linked)
- NGLY1 (N-glycanase 1)
- ATP13A3 (ATPase 13A3)
- AKT3 (AKT serine/threonine kinase 3)
- LBR (lamin B receptor)
- AFDN (afadin, adherens junction formation factor)
- MAP3K2 (mitogen-activated protein kinase kinase kinase 2)
- NUDT21 (nudix hydrolase 21)
- DTNA (dystrobrevin alpha)
- ALCAM (activated leukocyte cell adhesion molecule)
- PANK3 (pantothenate kinase 3)

Decreased expression (100):
IGF2, GAPDH, DDX1, VIM, RPS6, AKAP12, PTMA, RPL19, RPL23, RPL35A, RPLP1, VCL, ACTG1, COL1A1, BPTF, RPL38, RPL34, EIF1, TMSB10, RPL37A, P4HB, PTPRD, TLE4, TPT1, PLAT,
RACK1, RPS19, ASH1L, PABPC1, RBMS3, RPS3, RPL12, S100A6, LMNA, BCAS3, IFI16, RPL36, RPL26, FTL, RPL7A, RPL18, MED13, RPS29, RPS24, SYT1, RPL32, HAND2, MARCKS, FNBP1, DCAF7,
VMP1, RNF213, MBTD1, NME2, RPS12, B2M, RPL31, TMTC2, FMN1, RPL28, LPIN1, ZSWIM6, TOMM20, PRRC2C, GOLGA4, STAT3, RPS27A, TRIB2, EGR1, RPS23, FNDC3A, RPS2, RAB7A, RSL1D1, SLC25A37,
TRIO, RPS14, NUCKS1, FBXL20, RPL11, N4BP2L2, RPL7, TCF7L2, GPATCH8, FKBP10, RPS21, EEF2, RPS5, RPL37, RPL9, AKAP9, PRPF3, ANKHD1, ANTXR1, RPS27, TPST1, RPLP2, RSF1, SEPTIN2, GATA3
